Organism: Homo sapiens
Source: Harmonizome dataset Tahoe Therapeutics Tahoe 100M Perturbation Atlas
Set type: drug perturbation
Association: gene-drug perturbation associations by differential expression of gene following drug perturbation
Measurement: gene expression by RNA-seq

Increased expression (100):
- ERO1A (endoplasmic reticulum oxidoreductase 1 alpha)
- FAM13A (family with sequence similarity 13 member A)
- NDRG1 (N-myc downstream regulated 1)
- FTH1 (ferritin heavy chain 1)
- GAPDH (glyceraldehyde-3-phosphate dehydrogenase)
- HSP90B1 (heat shock protein 90 beta family member 1)
- ARRDC3 (arrestin domain containing 3)
- PABPC1 (poly(A) binding protein cytoplasmic 1)
- P4HA1 (prolyl 4-hydroxylase subunit alpha 1)
- RBPJ (recombination signal binding protein for immunoglobulin kappa J region)
- FHIP1A (FHF complex subunit HOOK interacting protein 1A)
- LAMB3 (laminin subunit beta 3)
- NAMPT (nicotinamide phosphoribosyltransferase)
- RPS3 (ribosomal protein S3)
- TPD52 (tumor protein D52)
- ANXA2 (annexin A2)
- KMT2E (lysine methyltransferase 2E (inactive))
- UBC (ubiquitin C)
- ENO1 (enolase 1)
- H1-0 (H1.0 linker histone)
- KDM2A (lysine demethylase 2A)
- TMEM165 (transmembrane protein 165)
- SEC61G (SEC61 translocon subunit gamma)
- SPAG9 (sperm associated antigen 9)
- AHNAK (AHNAK nucleoprotein)
- SEMA4B (semaphorin 4B)
- SMAD3 (SMAD family member 3)
- PPP6R3 (protein phosphatase 6 regulatory subunit 3)
- RICTOR (RPTOR independent companion of MTOR complex 2)
- KCMF1 (potassium channel modulatory factor 1)
- FNDC3B (fibronectin type III domain containing 3B)
- PTMA (prothymosin alpha)
- IGFBP3 (insulin like growth factor binding protein 3)
- SRRM2 (serine/arginine repetitive matrix 2)
- RUNX1 (RUNX family transcription factor 1)
- ASPH (aspartate beta-hydroxylase)
- PTPRM (protein tyrosine phosphatase receptor type M)
- P4HB (prolyl 4-hydroxylase subunit beta)
- GNPDA1 (glucosamine-6-phosphate deaminase 1)
- HELZ (helicase with zinc finger)
- GCLC (glutamate-cysteine ligase catalytic subunit)
- UVRAG (UV radiation resistance associated)
- MXI1 (MAX interactor 1, dimerization protein)
- NGLY1 (N-glycanase 1)
- RNMT (RNA guanine-7 methyltransferase)
- PDE8A (phosphodiesterase 8A)
- GPRC5A (G protein-coupled receptor class C group 5 member A)
- GSK3B (glycogen synthase kinase 3 beta)
- HOOK2 (hook microtubule tethering protein 2)
- SEC31A (SEC31 homolog A, COPII component)
- UBA6 (ubiquitin like modifier activating enzyme 6)
- RPS8 (ribosomal protein S8)
- CAMTA1 (calmodulin binding transcription activator 1)
- PPFIA1 (PPFI scaffold protein A1)
- OGA (O-GlcNAcase)
- RAB1A (RAB1A, member RAS oncogene family)
- NPTN (neuroplastin)
- MED13L (mediator complex subunit 13L)
- SLMAP (sarcolemma associated protein)
- ZNF292 (zinc finger protein 292)
- RPL37A (ribosomal protein L37a)
- PTPN12 (protein tyrosine phosphatase non-receptor type 12)
- PGK1 (phosphoglycerate kinase 1)
- ARID4B (AT-rich interaction domain 4B)
- ERRFI1 (ERBB receptor feedback inhibitor 1)
- PTPRJ (protein tyrosine phosphatase receptor type J)
- BRWD3 (bromodomain and WD repeat domain containing 3)
- SMURF1 (SMAD specific E3 ubiquitin protein ligase 1)
- KDM3A (lysine demethylase 3A)
- MYH9 (myosin heavy chain 9)
- MACF1 (microtubule actin crosslinking factor 1)
- CES1 (carboxylesterase 1)
- CANX (calnexin)
- EIF4G2 (eukaryotic translation initiation factor 4 gamma 2)
- RPS27A (ribosomal protein S27a)
- PRRC2C (proline rich coiled-coil 2C)
- CSNK1A1 (casein kinase 1 alpha 1)
- PDIA3 (protein disulfide isomerase family A member 3)
- PDIA6 (protein disulfide isomerase family A member 6)
- KANSL1 (KAT8 regulatory NSL complex subunit 1)
- PKM (pyruvate kinase M1/2)
- ARID2 (AT-rich interaction domain 2)
- SBF2 (SET binding factor 2)
- WDR45B (WD repeat domain 45B)
- ACTG1 (actin gamma 1)
- NCKAP1 (NCK associated protein 1)
- ANKRD11 (ankyrin repeat domain 11)
- USP3 (ubiquitin specific peptidase 3)
- BIRC6 (baculoviral IAP repeat containing 6)
- GBE1 (1,4-alpha-glucan branching enzyme 1)
- EEF2 (eukaryotic translation elongation factor 2)
- KDM5B (lysine demethylase 5B)
- MARK3 (microtubule affinity regulating kinase 3)
- PPP2R2A (protein phosphatase 2 regulatory subunit Balpha)
- RLF (RLF zinc finger)
- ELL2 (elongation factor for RNA polymerase II 2)
- NFAT5 (nuclear factor of activated T cells 5)
- ADAM17 (ADAM metallopeptidase domain 17)
- LRRFIP1 (LRR binding FLII interacting protein 1)
- EIF4A2 (eukaryotic translation initiation factor 4A2)

Decreased expression (100):
- OSMR (oncostatin M receptor)
- STAT1 (signal transducer and activator of transcription 1)
- EGR1 (early growth response 1)
- NABP1 (nucleic acid binding protein 1)
- BLZF1 (basic leucine zipper nuclear factor 1)
- EFNA5 (ephrin A5)
- PHLDB2 (pleckstrin homology like domain family B member 2)
- EIF2AK2 (eukaryotic translation initiation factor 2 alpha kinase 2)
- VCL (vinculin)
- GM2A (ganglioside GM2 activator)
- LAMA4 (laminin subunit alpha 4)
- SP100 (SP100 nuclear body protein)
- TXNRD1 (thioredoxin reductase 1)
- NSUN6 (NOP2/Sun RNA methyltransferase 6)
- PARP14 (poly(ADP-ribose) polymerase family member 14)
- PTGS2 (prostaglandin-endoperoxide synthase 2)
- NPC1 (NPC intracellular cholesterol transporter 1)
- ZSWIM6 (zinc finger SWIM-type containing 6)
- DDX17 (DEAD-box helicase 17)
- RIGI (RNA sensor RIG-I)
- PLSCR1 (phospholipid scramblase 1)
- SETX (senataxin)
- PTPRD (protein tyrosine phosphatase receptor type D)
- PMP22 (peripheral myelin protein 22)
- RNF213 (ring finger protein 213)
- MX1 (MX dynamin like GTPase 1)
- PHLDA1 (pleckstrin homology like domain family A member 1)
- PITPNC1 (phosphatidylinositol transfer protein cytoplasmic 1)
- TRAPPC9 (trafficking protein particle complex subunit 9)
- SMYD3 (SET and MYND domain containing 3)
- TRIM56 (tripartite motif containing 56)
- SAMD9 (sterile alpha motif domain containing 9)
- TMTC2 (transmembrane O-mannosyltransferase targeting cadherins 2)
- BRIP1 (BRCA1 interacting DNA helicase 1)
- BMAL2 (basic helix-loop-helix ARNT like 2)
- EGFR (epidermal growth factor receptor)
- TMSB10 (thymosin beta 10)
- ZC3H12B (zinc finger CCCH-type containing 12B)
- OXSR1 (oxidative stress responsive kinase 1)
- RPS24 (ribosomal protein S24)
- UBR1 (ubiquitin protein ligase E3 component n-recognin 1)
- IGFBP5 (insulin like growth factor binding protein 5)
- ST14 (ST14 transmembrane serine protease matriptase)
- FAAH2 (fatty acid amide hydrolase 2)
- ERI2 (ERI1 exoribonuclease family member 2)
- FOXP1 (forkhead box P1)
- PRKCE (protein kinase C epsilon)
- SPRED2 (sprouty related EVH1 domain containing 2)
- SMIM31 (small integral membrane protein 31)
- CATSPERB (catsper channel auxiliary subunit beta)
- RAD51B (RAD51 paralog B)
- RAB28 (RAB28, member RAS oncogene family)
- SLC12A2 (solute carrier family 12 member 2)
- BTG1 (BTG anti-proliferation factor 1)
- RIMS2 (regulating synaptic membrane exocytosis 2)
- EXT1 (exostosin glycosyltransferase 1)
- WNT2B (Wnt family member 2B)
- ZC3H12C (zinc finger CCCH-type containing 12C)
- NCOA7 (nuclear receptor coactivator 7)
- BMP6 (bone morphogenetic protein 6)
- CPNE4 (copine 4)
- SRGAP1 (SLIT-ROBO Rho GTPase activating protein 1)
- RBBP6 (RB binding protein 6, ubiquitin ligase)
- VDAC1 (voltage dependent anion channel 1)
- INTS6 (integrator complex subunit 6)
- NTN4 (netrin 4)
- SCLT1 (sodium channel and clathrin linker 1)
- SYAP1 (synapse associated protein 1)
- HMGA2 (high mobility group AT-hook 2)
- STAT3 (signal transducer and activator of transcription 3)
- ITGA2 (integrin subunit alpha 2)
- LAP3 (leucine aminopeptidase 3)
- IFI44L (interferon induced protein 44 like)
- DCUN1D3 (defective in cullin neddylation 1 domain containing 3)
- CCDC91 (coiled-coil domain containing 91)
- DDX60L (DExD/H-box 60 like)
- CALM1 (calmodulin 1)
- ADAM32 (ADAM metallopeptidase domain 32)
- RPLP1 (ribosomal protein lateral stalk subunit P1)
- ATP1B3 (ATPase Na+/K+ transporting subunit beta 3)
- RSPO3 (R-spondin 3)
- SCD (stearoyl-CoA desaturase)
- DTX3L (deltex E3 ubiquitin ligase 3L)
- IMMP2L (inner mitochondrial membrane peptidase subunit 2)
- CCDC18 (coiled-coil domain containing 18)
- PHF20L1 (PHD finger protein 20 like 1)
- STXBP5 (syntaxin binding protein 5)
- FERMT2 (FERM domain containing kindlin 2)
- ACSL3 (acyl-CoA synthetase long chain family member 3)
- SCAPER (S-phase cyclin A associated protein in the ER)
- PDLIM5 (PDZ and LIM domain 5)
- PLSCR2 (phospholipid scramblase 2)
- ZNFX1 (zinc finger NFX1-type containing 1)
- SLC38A2 (solute carrier family 38 member 2)
- RAP2B (RAP2B, member of RAS oncogene family)
- MGAT4C (MGAT4 family member C)
- CCND1 (cyclin D1)
- CCNH (cyclin H)
- ERN1 (endoplasmic reticulum to nucleus signaling 1)
- GCC2 (GRIP and coiled-coil domain containing 2)

Set: Benztropine (mesylate)_NCI-H1573
Benztropine (mesylate) perturbation in NCI-H1573 cell line (Tahoe Therapeutics)
